Gene list: Monocrotaline
Species: Homo sapiens
Database: Enrichr library LINCS L1000 Chem Pert Consensus Sigs
Set type: genes differentially expressed after treatment with a drug or compound
Resource: https://maayanlab.cloud/sigcom-lincs/#/Download

Up-regulated or higher (246):
PEA15, ZIC1, KRT10, CXCL9, WT1, DHCR24, KRT1, FGL2, POLR2B, FABP7, PDZD2, TENT4A, NOVA1, GBP1, PEG3, NREP, CCNA2, HNRNPH3, ELOVL6, PAFAH1B1, CENPF, RAD51AP1, CALML5, SMCO4, UBE2C,
COL3A1, SNRPB, ST6GALNAC5, SCEL, TMEM176B, KLK7, SPRR1B, FLG, BEX3, KLK5, TM4SF1, IFIT1, LYPD1, ASPM, DFFB, NSG1, MGLL, UBE2Z, SPINK5, MX1, AUTS2, CREB1, HMGCS1, CD36, SMAD1,
SST, SFPQ, NPTX2, LYPD3, IL4R, ZNF750, TSPO, DLGAP5, MCM3, ENO1, C1QA, RAB32, DOK5, VCAM1, ABCD3, MINPP1, FST, PRPF4, NPR3, FASTKD3, KRT23, CDC25A, HOXD1, GIMAP4, EFNB2,
ID4, ABLIM1, SPOCK2, CPE, CRIM1, VANGL1, PTX3, PTPRK, S100A8, GPR88, CLTB, LGR4, GPC5, QKI, OXTR, PFKP, PCNA, SPON1, ARHGEF12, B4GAT1, KLK10, B4GALT5, SUPV3L1, TLR4, SERPINI1,
AK4, DEGS1, TASOR2, ARHGAP29, LRP2, ICE1, MARCKS, MYOF, TFEC, PPP1R3C, LMNA, MSMO1, MUC16, KIF11, PGAM1, KLK8, KIF16B, IFI16, ZBTB20, IFI44, SPDL1, IDH3B, HOXA5, FASTKD5, CALML3,
RNASE1, KLK6, MFAP2, GAL, S100A2, ECHDC3, CX3CR1, ARMCX2, VPS26A, HOXB2, LSS, PHACTR2, KIF15, DSC1, CRCT1, CDH6, CORO1A, FABP5, UPB1, BHMT2, TMEM165, GIMAP6, GASK1B, APOBEC3A, ZBED5,
POLE2, HLA-DPA1, USP1, SPRR1A, CENPU, TUBB4B, IDI1, ZNF512B, SQLE, FN1, RXRA, CRABP2, SPECC1L, MCTP1, SMPDL3A, APOBEC3B, FNBP1L, SLCO4C1, PEG10, EMP1, INAVA, CLIC4, ALDH3B2, AURKB, ALDH7A1,
LAP3, C1QB, BOLA1, PPIP5K2, DEAF1, CRNKL1, MTRR, KPNA2, WWTR1, NUP62, RIN2, NEFH, NOTCH2, CXCL13, S100A10, MCM10, CXCL10, KLK11, EGR2, GNE, CASD1, PAPSS2, AURKA, BTBD3, ZFP36L1,
STAB1, IFI27, COL1A1, CXCL14, DSG1, SIRT3, PLK1, BBOX1, CDK1, NOL11, IGFBP4, NOP56, PTPRZ1, EGLN3, YKT6, KIF1B, PARP2, RNPS1, USP46, PBK, COL1A2, GINS1, BID, HBB, CA2,
TOPBP1, KRT13, EXOC1, IVL, TOP2A, MAP7, COMP, KRT14, EPB41L3, KRT16, SOX9, TNFRSF1A, MNDA, HPGD, SNX7, SOX11, TGFB3, IFI44L, RNASE6, CP, CXCL11

Down-regulated or lower (243):
SERPINB1, FKBP11, NTS, MAN2B1, RSL24D1, ERP29, MICAL1, BRF2, CCDC69, IGBP1, ADH1B, TSPAN13, PLA2G7, PIP5K1B, MT1F, MT1M, GADD45A, PAX5, SSR4, KLHL24, ISCU, GNAS, LY75, TRAF4, SVEP1,
LEF1, LYN, CASP2, IKZF1, GPC4, SIAH2, DMBT1, LITAF, AGR2, BSG, SEC62, CCL21, GPRASP1, STT3A, ALDH1A2, SEL1L3, EIF4B, CIB1, GOLGA8A, CHPT1, PDE1A, PIK3IP1, POU2AF1, PMAIP1, MMP12,
TPM2, DDIT3, TFF3, MAGEA12, ALDH1A3, COL6A2, SOX4, MT1HL1, NQO1, MAGEA3, MME, CD79A, PFDN5, ZNF91, DEPTOR, OGT, ZNF419, GDF15, BTG2, OLFM4, EDN3, TGIF1, SLC39A8, AQP1, GLUL,
HDLBP, GZMB, STUB1, NPDC1, MGP, MT1X, ISG20, CPM, SRPRA, EEF2, ACP5, MAN1C1, GMDS, FBXW7, SSR3, CFD, APLP2, ACKR3, GM2A, HERPUD1, EPCAM, TKT, TMPRSS2, TXNIP, GYPC,
PSAP, SERPINF1, METRN, PLA2G2A, CD72, MS4A1, MKNK2, ITK, GDE1, TMT1A, RARRES1, LTBP3, TSPAN31, TSPAN1, RAB11FIP1, TCF7, SATB1, RPS27L, COCH, CH25H, FHL1, WIF1, TSPAN7, MT1H, PCBP2,
PER1, PFKM, PCSK5, FOSB, DIRAS3, CAMP, SLC39A4, DDIT4, MAOA, SERPINB9, FAXDC2, SOCS2, SERPINA3, ARHGAP6, HNRNPL, TXNL4B, RPS25, ARPC1B, RPL14, GALNT12, TSC22D1, EGR1, CTSH, SRPX, ADCY1,
IPO13, CXCL8, CYP1B1, PLCG2, MSX1, IFI30, FOS, ATF3, FEZ1, RAD23B, LAMB1, LYZ, CTTN, CTNNB1, ACTB, RAMP1, CXCL5, CNN2, DHRS3, ITPR3, SFRP1, BANK1, KDSR, CDKN2A, SRC,
STXBP2, SERPINA1, GADD45B, LGR5, CD3E, STK39, PARM1, EIF5A, CDH1, UQCR11, CSNK2A2, CYBA, MMP9, GANAB, MYOC, GRINA, G0S2, SMC1A, XPOT, VWA8, EXOSC4, LETMD1, REG1A, IRS1, TCL1A,
SLC19A2, DENND2D, IGFBP5, APOC2, CALU, MAP1LC3B, NGRN, PHLPP1, STC1, SCGB1A1, POLR1D, ZNF586, NUPR1, SAT1, PALLD, MAGEA6, ZNF551, EIF2S3, ZMAT3, ERGIC3, CFTR, MT1E, MT1G, SINHCAF, BEX1,
APOA2, SFTPB, SPTBN1, PTCH1, MMP1, CES1, GNLY, RGS16, CCL18, SPIB, EI24, OVGP1, ALDH1A1, RUBCNL, ST14, LRRFIP1, CRIP1, P2RX5
